Pde6b RD1 mutation (postnatal day 4) mouse GSE41821 sample 2675
Mus musculus, Enrichr library Gene Perturbations from GEO

Study: GSE41821
Set type: genes differentially expressed after knockdown, knockout, mutation or overexpression of the named gene
Resource: http://www.ncbi.nlm.nih.gov/geo/

Up-regulated or higher (228):
1810009A15Rik, 2610524H06Rik, 2700099C18Rik, 2810025M15Rik, 4933431E20Rik, 9130221H12Rik, A430005L14Rik, Acat3, Agbl5, Alg9, Asl, Aurka, B3GNT1, B9d2, Babam2, Bcar3, Bmpr2, Btbd3, C1qb, C1qc, C87436, Cartpt, Cdc20, Cdc45, Cdca7,
Cdkn1b, Cenph, Cfap410, Chchd10, Chn2, Chrnb3, Cited1, Cldn5, Clec2d, Clpp, Cog2, Cog8, Col3a1, Commd6, Coq5, Cplx2, Cpsf4, Crabp2, Crlf2, Crtac1, Cyb5r1, Cyba, Cyp7b1, Dck, Ddx54,
Dglucy, Dhrs3, Dhrs7, Dipk1b, Dlc1, Dnaja3, Dnase1, Dnttip1, Dsn1, Dusp14, Efcab7, Egr1, Endog, Eola1, Eomes, Epcam, Ethe1, Etohd2, Fahd1, Fars2, Fbxo2, Fcgr3, Fgf15, Fgfrl1, Fhit,
Fos, Foxn4, Fxyd3, G6pc3, Gabra2, Gadd45a, Gemin2, Gm10401, Gm11517, GM20249, GM6453, Gm7536, Gmppb, Gosr2, Gpx1, Gpx7, Grb14, Grhpr, Gtf3a, H2bc13, H2bc22, H2bc27, H2bc4, H3c14, H3c15,
H4c2, H4c3, Hint3, Hmbs, Hsd17b11, Ifi30, Ifna1, Ift27, Insl6, Ints15, Iscu, Jrk, Kars1, Kctd11, Kif20a, Klf15, Klhl21, Kri1, Kti12, Lactb2, Lix1, Lrp8, Lsm4, Ly86, Malat1,
Mapk1, Max, Mcrip2, Mdk, Med11, Med27, Mid1, Mims2, Mlc1, Mlf1, Mlxip, Mrm3, Mrpl40, Mrps18a, Msmo1, Myh8, Myl1, Mylpf, Nde1, Ndst2, Nefh, Nipsnap2, Noc4l, Noxo1, Nqo2,
P2ry12, Pacrgl, Pakap, Pck2, Pdia5, Plac9, Plcb2, Plcg2, Plekhf1, Pold2, Pole2, Polr1b, Polr1has, Pop7, Ppa1, Ppic, Prkch, Prtn3, Psma7, Ptf1a, Pth1r, Pus1, Rab4a, Rad9a, Rasa3,
Rcc1l, Rita1, Rpl14, Rpp40, Rps6ka1, Rsph9, S100a6, Saa2, Sco2, Sgk1, Sil1, Six6, Slc11a1, Slc26a6, Snx22, Sox15, Specc1, Spout1, Sqle, Srr, Srrd, Suclg2, Supt16, Sytl2, Taf5l,
Tamm41, Tbx21, Tceanc2, Tekt1, Tgoln2, Thrsp, Tjp3, Tk1, Tlcd2, Tmem115, Tmem97, Tnfaip8, Tnnt1, Tpst2, Twf1, Txndc12, Uqcc2, Vrk3, Vwf, Wdr74, Wdsub1, Xrcc1, Zfp213, Zfp277, Zfp593,
Zfp605, Zmat5, Zswim6

Down-regulated or lower (372):
1200016E24RIK, 2210418O10Rik, 2310030G06Rik, 2510002D24Rik, 2810043O03Rik, 4833441D16Rik, 4930432F04Rik, 5730493B19Rik, 6720475J19Rik, Abca1, Abhd18, Acaca, Acr, Adcy6, Aff4, Agl, AI596198, Alcam, Alg13, Ambra1, Ankrd33b, Hap1, Arhgef1, Arid3b, Arl10,
Asb3, Asb7, Ascc2, Astn1, Atad1, Atad2b, Atm, Atp11c, Atp7a, Baz2b, Bbx, BC017158, Bcat2, Bcl7a, Bltp1, Bpnt2, Brd8, C79242, C80012, C80068, Caap1, Cadps, Camk1d, Camta2, Carf,
Carmil1, Ccar2, Ccdc88a, Ccne2, Ccnt1, Cdh10, Cdo1, Cenpe, Cep15, Cep250, Cep290, Cfap141, Chd7, Chic1, Chrnb2, Chrnb4, Clec5a, Clec7a, Clk1, Clk4, Cln3, Clstn3, Cntn6, Col4a5, Cox4i2,
Cpeb3, Crebrf, Crebzf, Cryaa, Cryba1, Cryba2, Cryba4, Crybb3, Cryga, Crygb, Crygd, Crygf, Crygs, Csnk1g1, Cspp1, Cuedc1, Cygb, Cyp2c70, D030029J20Rik, D1Ertd75e, D2Ertd93e, D530037H12Rik, D7Ertd183e, D9Ertd306e, Dach2,
Ddx3y, Decr1, Defa15, Depdc1a, Dgkq, Dip2b, Dmd, Dmtn, Dmxl1, Dna2, Dnm1, Dock7, Dok2, Gpt, Dph5, Drd2, Dstyk, Dtx3, Dusp10, DXErtd242e, Dync1h1, Dync1li1, Eea1, Eed, Eif2s3y,
Eml5, Eml6, Enc1, Entpd4, Epgn, Epha2, Epha5, Erdr1x, Evc, F630007L15Rik, Fam169a, Far1, Fbn2, Fign, Flad1, Fmn2, Fn1, Fnbp4, Fubp1, Fv1, Fyco1, Gale, Gas5, Gfra4, Ggnbp1,
Ggnbp2, Gigyf1, Gm11944, Gm12669, Gm14326, Gm16136, GM19420, Gm20274, Gm20747, Gm3373, Gmcl1, Golga4, Gpm6a, Gria2, Haus6, Hmbox1, Hmga2, Hnrnpa2b1, Huwe1, Hycc2, Hypk, Igkv12-46, Il20, Il34, Ints6l,
Iqgap3, Junb, Kat6b, Kdm5d, Kdm6a, Kif11, Kif4, Klc2, Klhl42, Kmt2c, Krt1, Krtap19-5, Leng8, Lfng, Lingo1, LOC100047957, Lrba, Lrrc40, Lrrtm2, Luc7l2, Lysmd3, Madd, Map2k3os, Mapre3, Maz,
Mbd4, Med12l, MGC7817, Mis18bp1, Msi1, Mtf2, Mtmr4, Mtrr, Myb, Mybl1, Mycbp2, Myl6b, Myl7, Nav2, Nbea, Ncapg2, Ncoa2, Ndst1, Nell2, Nf1, Nfib, Nhsl1, Nipal2, Nlrx1, Nmur2,
Npc1, Npff, Nptx2, Nrp2, Ogt, Oplah, Ovgp1, P3h3, Pabpc1, Parg, Pax7, Pcdhb17, Pcgf2, Pclo, Pde6b, Pdlim2, Pdlim4, Phf20l1, Phip, Phxr1, Phxr4, Pik3r1, Pim2, Pisd-ps3, Plagl1,
Plod2, Plxna2, Ppnr, Prkdc, Prkg1, Ptbp2, Ptpn21, Ptprd, Ptpro, Rabac1, Ranbp2, Rapgef6, Raver1, Rbm39, Rbm5, Reln, Rere, Rfx1, Rnf144b, Rnu7, Rpgr, Rpgrip1, Rph3a, Rprd2, Rsbn1,
Rtkn2, Ryr3, Sacs, Sall2, Samd10, Sbno1, Scn2a, Scn8a, Sebox, Sectm1b, Sema4g, Septin3, Sez6l, Slc20a1, Slc22a5, Slc25a45, Slc38a1, Slc4a10, Slc4a7, Slc6a17, Slc6a4, Slc7a8, Slit2, Smarca1, Smc2,
Smc5, Smg6, Sncb, Snhg11, Snhg14, Snord47, Sowaha, Spc25, Spin4, Srek1, Srrm3, Stag3, Stard13, Stk32b, Sypl2, Tab3, Taf1b, Tasor2, Tex12, Thbs1, Thoc2, Thoc2l, Tle2, Tmem245, Tmem63a,
Tnrc6b, Tra2a, Treml1, Triobp, Tsc22d1, Ttc14, Ttc28, Ttr, Tubgcp5, Ube3a, Ubr3, Uhrf1, Unc13a, Unc13b, Unc5c, Ung, Upf3b, Usp9x, Uty, Vamp2, Vcan, Wdr75, Wee1, Wiz, Wsb1,
Wwox, Xist, Xlr3b, Xlr4c, Zbtb16, Zbtb20, Zc3h12c, Zeb2, Zfhx3, Zfp26, Zfp280d, Zfp287, Zfp292, Zfp322a, Zfp395, Zfp40, Zfp423, Zfp57, Zfp654, Zfp871, Zfp932, Zfp948
